Gene list: GSE131649 4 V 3 HEMIN HUMAN
Species: Homo sapiens
Database: Enrichr library RummaGEO DrugPerturbations 2025
Study: GSE131649
Set type: genes differentially expressed after treatment with a drug or compound
Resource: https://rummageo.com/

Up-regulated or higher (263):
SRPRA, FTL, FAM114A1, ATF3, ZNF207, CREM, MLLT11, RFX3, HINT3, POFUT2, SNRNP48, PSMB2, UBE2M, SSX1, GPR107, UTP11, AAK1, KIF13B, TLR6, SH3BGRL2, ZBTB43, CLIC2, ZFAND5, KCTD7, GRPEL2,
MGST1, MED12, ZCCHC4, FCF1, PSMD14, SPRYD3, UBQLN2, YWHAG, FBXL13, FBXO30, NRIP3, TVP23C-CDRT4, KIAA0319, B4GALNT1, CKS2, YIPF5, UPP1, MYO5A, GOLGA2, MAFG, ASPH, DYNC1H1, ALKBH6, TM4SF19, PCDHGB7,
UBQLN1, ARL14EP, LRRC59, MYT1, SPMIP3, TAF13, UFD1, TTC1, ARFIP2, BCAS2, ZKSCAN2, GOSR1, AP1G1, PAQR3, SPTA1, MRPS10, UBFD1, EMC3, WDFY3, GYPB, PTGES2, DHDDS, TSPYL2, SEC61A1, BCL11B,
OSGIN1, EXOC8, GCLC, MYH14, APOL2, RNPC3, ZCCHC8, SEC61G, TRIO, ZNF776, FTH1, ARCN1, ARMCX3, NRDC, CEBPB, SEC24D, KCMF1, HBZ, DSCAM, ZNF845, PSMC2, METAP1, CCZ1B, GSR, ATG3,
BLZF1, TSPAN13, PSMD3, SRP19, SQSTM1, BLTP3B, CTSD, PSMD11, PPP1R15B, TBK1, ARRDC3, TTF1, NFYB, IFI16, NPLOC4, RBM11, MIA3, AKR1C1, RNASEL, ZNF280C, MAGOHB, IDS, HNRNPH2, ARF4, IER5,
MYO18B, C9orf72, TUFT1, VDR, BET1, SSR1, HBA2, GREB1, VMP1, NES, FAM20B, CCDC9, ARRDC4, PPP2R2D, CA8, NRBP1, RFC3, JOSD2, NPC1, PRDM4, LARP4, YES1, AMPD3, GOLGA3, EYA3,
SMC4, MCM5, ACOT13, ARID3B, METTL4, ERI1, PCDHB16, SRXN1, PSME4, IDE, UNKL, GAS2L3, ADRM1, JMJD6, CSTF3, SGK1, TIGD1, PSMD12, ISG20, ANK3, LAMC1, BAG3, SNX29, GPNMB, TMEM242,
TTK, GOSR2, ASF1A, TMEM245, FILIP1L, SRP54, RB1CC1, NCKAP1, CALU, MBNL2, NLRP1, KCTD9, TRIM22, ZNF761, HSPB8, PELI2, UBE2H, PBK, NDC80, PIR, GPAT3, IL6R, RAB18, PNMA1, ANKHD1,
IRGQ, CHMP1B, CLIP1, GPC1, SLC2A12, ABHD3, DLGAP5, ADNP2, XRCC4, REEP5, AKR1C2, FBXO28, CASTOR2, CTSL, PHTF1, TANC2, RTTN, TXN2, PLPP3, GCLM, TAF1A, NLRP4, COPA, GPN2, ESRRB,
CLTC, HNRNPR, GABARAPL1, TXNRD1, STRBP, GMEB1, CLEC1B, CENPO, PDLIM5, UFM1, RECQL, RAB3GAP2, EFCAB7, SPC25, SEM1, PSMD6, SLC30A5, LRRC8A, TRIB1, TUBB2A, RAB1A, TDP2, UBE4B, ZC3HAV1, AKR1B10,
FAM219A, IFT20, SEC22B, ANKRD17, RBM15, NQO1, SPOCK1, TMEM39A, KIF21A, ZNF697, PGM3, RUMY1, PSMC1

Down-regulated or lower (374):
KCNN4, SLC25A42, IARS1, RRS1, CCDC85B, FAM178B, NCOA3, EXOC3L2, TBCD, SIN3A, NAV1, DEGS2, TOP2B, MS4A4A, ALOX5, LYZ, OR2AT4, STAT6, SLC2A4, CAMSAP3, MYB, SEMA7A, TRIM65, PLCB2, CCDC116,
FOXH1, COL15A1, PPP1R26, ICAM4, SFXN2, LRCH2, SELENON, PLPPR3, STEAP3, HSPG2, TCN1, GBGT1, TUBB4A, IL16, ANXA6, DSG2, AKAP1, EHBP1L1, TPST2, ACAD9, CAVIN1, TMCO6, ACACB, ACAD10, GPSM1,
CD47, SDCCAG8, MBLAC2, ST3GAL1, FCGR2B, COMMD6, RASGRP4, DLK1, RCC2, UBXN10, TFRC, AIG1, IL9R, CD46, ACVRL1, LSR, GAA, VIL1, LRRC45, MS4A3, PTGS1, LYL1, CRB2, SHFL, DLX1,
DHTKD1, FBXO27, TBC1D10C, DHX9, ACTR1B, LRATD1, ATP6V0A2, DHCR7, TMEM131L, ALDH4A1, PLCD1, CCDC71, F2RL3, PBXIP1, TBC1D14, DMTN, CMBL, TMT1A, THEMIS2, SEMA6B, ERAP1, NUP210, P2RX1, GTF2IRD1, ZNF33B,
ANKRD27, CDC42BPG, EMC10, APH1B, C2CD5, ADGRE2, ARHGEF19, IL17RB, LEPROT, PPP1R9B, SACK1H, PIK3CB, INPP5J, FBXO2, ATP7B, C11orf21, TMEM50B, SORBS3, CNKSR3, PRMT6, FAM89A, GRAMD4, ABHD2, TRIM7, IVNS1ABP,
INPP5D, GALC, DBNDD1, AIF1L, RIPOR3, TJP3, DHH, LMNB2, SLC29A3, NDUFB10, GM2A, IKZF1, PABIR2, MXRA8, USH1G, C20orf96, TUBB, C10orf71, PIK3R2, CHST2, SIGLEC6, TLCD2, PTK2B, STAT5A, ATP1B2,
ZFP36L2, ADAM8, ARHGAP22, PALM, ASIC4, RHBDF2, TMC6, PTPRS, SH2D2A, SLC22A31, GALK1, MAPK11, SLC29A2, MTMR1, APOE, PKDREJ, TGOLN2, DRAM1, CCDC88C, FLYWCH2, ERGIC1, MATK, BCR, DBNDD2, ARHGAP4,
SEPTIN8, COMMD3-BMI1, NADK2, GATA5, BIVM, PWWP3A, P2RX4, ST6GALNAC1, NYNRIN, DGKA, KANK2, SCARF1, COQ7, FAM78A, VEGFB, PFAS, ZHX3, DENND6B, MINDY4, INF2, MTA1, TMOD1, GYG2, PTP4A3, SOX12,
UHRF1, F8, ADSS1, TM7SF2, RBM38, TNRC18, TMC8, ANPEP, MCCC2, CHST3, CCDC69, ACSM3, B3GNT2, ISOC2, DIPK1B, STK25, TOP1MT, NTRK1, SPTBN2, ZBTB46, PCSK9, NMU, IGFBP4, ZNF395, RWDD2B,
SLC68A1, MUC1, DOK4, SLC12A7, ADAMTS13, TCF7, AGRN, GMPR, ZNF429, GRAMD1A, TSEN2, MTHFR, KIT, TP73, YEATS4, FDXR, KCNH2, CORO1B, DHRS4, TESMIN, RHBDL1, PPM1N, EXOSC6, ST6GAL1, NAA40,
ZBTB47, TLE2, ANKRD33, TSPAN4, GDF11, KMT5C, KLF13, LTBP4, WT1, CEP164, LAMA5, PLEKHA2, VANGL2, CEP192, VASN, COLGALT2, ST8SIA6, THBS3, CA12, EEIG2, PLXNB2, APOBEC3G, PLAGL1, ELOVL5, S100A3,
ATP2A3, IFITM3, PGAP3, SPATA20, JDP2, ZNF648, C3, PIKFYVE, LMNB1, CBFA2T3, OBSCN, INSIG1, MNX1, KHK, SELPLG, PRKAR1B, SLC44A2, RCSD1, AGPAT5, FBF1, TARBP1, EMID1, TGFBRAP1, CD33, BBS2,
TTLL12, GFI1B, CD24, SCD, HEMGN, DNMT3A, BTBD2, PAFAH2, CST3, ANKRD9, QSOX2, MFSD2B, ACACA, RBCK1, TMEM250, CLN6, TNFAIP3, LRBA, GLIS2, RASGRP2, FAM234A, PPM1J, CSNK1G2, XPOT, CDK9,
RESF1, PRKCSH, GATD3, SLC6A19, KAZALD1, MCEMP1, SUSD3, TIMELESS, ARID3A, GALNT12, PCK2, FNDC10, THUMPD1, ZNF318, NAA11, MUSK, PTGDS, VSIR, FGFR3, PROB1, HKDC1, PATZ1, LGALS3BP, OPA3, PRXL2B,
TECPR2, PCMTD2, LDLRAD3, TRANK1, ISYNA1, ERBB3, TSPAN31, PRMT2, ITGA2B, RAB11FIP4, CCDC8, HNRNPA2B1, NCKAP5L, BRME1, PNKD, OSBPL5, PLCG1, MYCL, KLHDC7B, NOL4L, ST3GAL2, LAPTM5, TFR2, CASP6
